Set: NIPBL
Species: Homo sapiens
Database: Harmonizome dataset LINCS L1000 CMAP CRISPR Knockout Consensus Signatures
Description: Nipped-B homolog (Drosophila). This gene encodes the homolog of the Drosophila melanogaster Nipped-B gene product and fungal Scc2-type sister chromatid cohesion proteins. The Drosophila protein facilitates enhancer-promoter communication of remote enhancers and plays a role in developmental regulation. It is also homologous to a family of chromosomal adherins with broad roles in sister chromatid cohesion, chromosome condensation, and DNA repair. The human protein has a bipartite nuclear targeting sequence and a putative HEAT repeat. Condensins, cohesins and other complexes with chromosome-related functions also contain HEAT repeats. Mutations in this gene result in Cornelia de Lange syndrome, a disorder characterized by dysmorphic facial features, growth delay, limb reduction defects, and mental retardation. Two transcript variants encoding different isoforms have been found for this gene. [provided by RefSeq, Jul 2008] (NCBI Entrez Gene Database, 25836)
Link: https://ncbi.nlm.nih.gov/gene/25836
Set type: gene perturbation
Association: gene-gene associations by differential expression of gene A following perturbation of gene B
Measurement: gene expression by L1000 assay

Increased expression (250):
GNAI1, ST3GAL5, ANXA5, MICAL2, TGFBI, STXBP2, CRIP1, SLC1A4, EDEM1, SRC, SPOCK1, CTSZ, IFI6, HPGD, TGM2, CDKN1A, HSD11B1, BASP1, LPXN, CCDC92, LGALS1, GPRC5A, LY86, ENO2, NAV3,
SORBS3, KDELR3, MOK, CES1, IGFBP6, EGFR, S100A6, RASSF2, CCR1, CST3, TADA2A, CACNA1D, F2R, AHR, ISG15, RBKS, MX1, SMOX, DSE, H2BC12, MBOAT7, TSPAN4, CDC45, POLDIP2, LMO3,
CSF1R, ECM1, DPYSL2, MYO5C, SLC1A1, GRB14, CCNE2, CH25H, COTL1, SLCO1B3, FCER1G, PLIN3, LST1, BICC1, STT3A, FIS1, ALOX5AP, PRR15L, NINJ2, BST2, CLEC11A, CYBA, FSD1, FAM30A, TYMP,
HHEX, ICAM1, ALDH3B1, SIM2, C7, NDRG4, RRBP1, LAPTM5, LIF, CCL2, IRF8, SKAP1, IRF7, PLA1A, APOLD1, PRKCD, GSDME, HGF, CYRIA, TIMP1, TM4SF1, ST18, GPX1, CRELD2, DDIT4,
VCAN, CD4, IGF2BP3, BGN, CDK2AP2, LAMP5, F5, ARPC1B, MICU2, PSD3, FAS, EPHB2, FLT3, IL17RA, WSB2, DHCR24, CYBB, HCLS1, CHN2, P4HA1, CHGB, C5, TENT5A, PKN1, GPNMB,
IL1B, TUBB4A, CLDN1, SLC4A4, CCNF, TPPP3, NT5E, PTPRN2, POPDC3, PAPSS2, CHMP4A, KIF14, FZD2, QSOX1, FOXE1, EHHADH, USP48, NPTX1, NCF2, IL6, GOLGA8H, GDF15, SCAND1, PPBP, SEZ6L2,
ZMIZ1, ADO, TWIST1, SLC23A2, FBLN5, ANXA6, CTSB, CSRP1, SASH3, NRIP3, SDF2L1, CRHBP, SLC67A1, ID2, MS4A6A, SYT1, PFKP, UBE2S, EIF1AY, AHI1, ATRN, CDC42SE1, STC2, UPK1B, TALDO1,
BCAS1, CNP, TPM4, H1-0, THBD, LILRB4, MAP7, S100A11, MYRF, ARPC4, ITGB2, DENND2D, MT1H, COL4A3, SEL1L, CNPY3, NPR3, MOSPD1, PECR, ADGRE5, ITGB3, HSD17B6, PLXNB2, TES, PTPRE,
LRRFIP1, MIR22HG, ZFP36, EFHD2, GPATCH8, DNTT, SSR3, RGL1, PRELP, PDLIM5, TBC1D8, HCK, RAC2, GRAMD1B, MVP, SEL1L3, DAPK1, C9, TNNC1, MARCO, MT2A, KCND3, APOD, PLAUR, VGLL4,
LXN, SEMA3B, VLDLR, KCTD5, REPS2, DDR2, BBOF1, NPTX2, C4BPA, SCAMP2, SH3GL3, PDIA4, AKAP7, DCXR, SYBU, TYROBP, INHBA, CEP170, PZP, GLI2, PHGDH, RABAC1, ATP8A1, FOXJ1, PLA2G4C

Decreased expression (249):
KRT14 GPER1 KRT15 RFX5 ALDH7A1 APBB2 DHRS2 CASP10 ADD3 KRT5 MECOM GATA3 CX3CL1 AZGP1 OLFM4 CA12 SFN LTF COL15A1 GARS1 ST6GAL1 RASGRP1 LAPTM4B PODXL SERPINB5
TSPAN8 SELENOP CEBPD TMT1A CPE GRB7 REG1A ANPEP TPD52 BACE2 CCL20 ARNT2 CD40 DSP PPP1R3C PDZK1IP1 SST MXI1 CRISP3 SYNM ENPEP AKR1B10 AUTS2 MRPS30 DLK1
PLAAT4 ADGRG2 CRYBG1 CDH1 HOXA5 CSTA RGS5 TFF1 KLK5 CLCA2 WT1 DEFA5 S100P TUBB2A LGALS13 MME IGLL1 CRABP2 TSPAN6 ALB MGP SLC6A8 EPCAM IMPA2 CNN1
PELI1 MTUS1 RAI14 DEPTOR KIT CXCL11 BHLHE40 REG3A ISOC1 GREB1 KRT17 CXCL10 IVNS1ABP EHBP1 KRT19 BEX3 PLBD1 ADGRG6 PARP2 PLPP3 CLDN10 TNFSF10 ELOVL2 ZNF83 SNX7
ADIRF CAV1 FCGBP SUPV3L1 EFNA1 CALML3 MARCHF6 AUH NRIP1 ITGA6 PITX1 DSG2 KRT18 RGS16 TFDP2 VCAM1 GMDS BBOX1 ZNF232 DENND2B LPAR6 IGFBP2 ACTG2 JAG1 LRBA
KLK8 RCAN2 PRKD3 SGCB TARBP1 EMX2 IL11RA QPRT ADARB1 ATF3 RNF44 TM2D3 PI3 SNAI2 PHKA1 SRD5A1 KRT6A SCNN1A DNAJA3 RBM15B TRIM29 IFRD2 METTL17 DCLK1 CCNJ
COL3A1 ISL1 COL14A1 TPD52L1 SLC37A4 LRPPRC ESR1 TP63 KLF2 SELENBP1 PKP2 CAMK2N1 MSMO1 APOB SHB AKR1C3 GRAMD2B GPR88 MFAP5 MMP7 NREP HSD11B2 KCTD12 MGAM MAGI2
CSRP2 WDR59 ALDOB DUT CCNB1IP1 CD59 SPRY1 OSBPL10 E2F5 TRIB2 BDH2 SLC6A14 TRIM44 SC5D ZNF329 FXYD3 ALDH3A2 PDLIM1 ABLIM1 EXT1 TACSTD2 CLDN4 ACKR3 LCP1 S100A14
NOL11 A2M GSDMB ALG8 TMEM126B NDP CALML5 MSH2 CLEC3B NCOA4 MACIR CHRDL1 GASK1B MARCKS ACOX2 MAP3K7CL KIAA0753 ZDHHC6 PCMTD2 AFG2B EAPP TMX2 OAT FABP4 ASS1
BEX4 BACH2 ORM1 DDIT3 TRMT11 SCGB2A2 PTPRG MMP8 EPHX2 PLXDC1 NUP205 BTN3A1 SLC35E2B GTPBP8 TMCO6 LYPD1 COQ9 KRT6B LCN2 ARID5B PTPRF INAVA RNF167 TIMCC
